Organism: Homo sapiens
Source: Harmonizome dataset Tahoe Therapeutics Tahoe 100M Perturbation Atlas
Set type: drug perturbation
Association: gene-drug perturbation associations by differential expression of gene following drug perturbation
Measurement: gene expression by RNA-seq

Increased expression (100):
HSPA5, HSP90B1, CXCL8, FN1, CALR, HSP90AB1, ENO1, MYH9, COL6A3, CANX, TRIO, PLOD2, TMSB4X, EEF2, PPP1R15A, YWHAZ, CD44, LDHA, NAMPT, ASPH, ITGA2, AHNAK, EXT1, STAT1, APP,
CADM1, UBC, ARRDC3, NPM1, NAV2, EEF1A1, IER3, VEGFA, SOD2, PTK2, COL3A1, CALU, CSDE1, HSP90AA1, RUNX1, CTNNA1, ITGB1, P4HA2, HNRNPA2B1, SPTBN1, NAP1L1, NALF1, PRKDC, RPL3, RPS3,
HIVEP2, SMAD3, MYO10, DPYSL2, POSTN, SPOCK1, IL6ST, PJA2, PDIA4, HSPA8, SQSTM1, PDIA6, DYNC1H1, LMAN1, LTBP1, RACK1, KDM3A, PABPC1, KLF7, TNFAIP3, SPAG9, ANXA2, ANKRD11, IQGAP1, FNDC3B,
ATP13A3, TNFRSF10B, INHBA, GNAI3, SFTPA2, RPS2, NFKBIZ, YWHAE, MAP4, P4HA1, DNAJC5, H1-0, HIP1, YBX1, FBXL13, RRBP1, KCNMA1, EEF1G, COL4A1, SLC16A1, GOLGB1, HDAC9, MLF1, DSPP, JUN

Decreased expression (100):
- IGFBP3 (insulin like growth factor binding protein 3)
- SPARC (secreted protein acidic and cysteine rich)
- COL1A1 (collagen type I alpha 1 chain)
- GAPDH (glyceraldehyde-3-phosphate dehydrogenase)
- NDRG1 (N-myc downstream regulated 1)
- TMSB10 (thymosin beta 10)
- VIM (vimentin)
- GLIS3 (GLIS family zinc finger 3)
- PDLIM5 (PDZ and LIM domain 5)
- RPL35A (ribosomal protein L35a)
- TGFBI (transforming growth factor beta induced)
- FTL (ferritin light chain)
- F3 (coagulation factor III, tissue factor)
- ZBTB20 (zinc finger and BTB domain containing 20)
- HMGA2 (high mobility group AT-hook 2)
- DPYD (dihydropyrimidine dehydrogenase)
- CYB5R3 (cytochrome b5 reductase 3)
- PSD3 (pleckstrin and Sec7 domain containing 3)
- PALLD (palladin, cytoskeletal associated protein)
- SERPINE1 (serpin family E member 1)
- HLA-B (major histocompatibility complex, class I, B)
- ANKRD28 (ankyrin repeat domain 28)
- VCL (vinculin)
- TMEM158 (transmembrane protein 158)
- TRPS1 (transcriptional repressor GATA binding 1)
- MBNL1 (muscleblind like splicing regulator 1)
- WWTR1 (WW domain containing transcription regulator 1)
- LOX (lysyl oxidase)
- ENO2 (enolase 2)
- HLA-A (major histocompatibility complex, class I, A)
- SEMA5A (semaphorin 5A)
- DPYSL3 (dihydropyrimidinase like 3)
- ZNF644 (zinc finger protein 644)
- FBN1 (fibrillin 1)
- PFN1 (profilin 1)
- RSU1 (Ras suppressor protein 1)
- EIF1 (eukaryotic translation initiation factor 1)
- TFPI (tissue factor pathway inhibitor)
- MRPS6 (mitochondrial ribosomal protein S6)
- IFITM3 (interferon induced transmembrane protein 3)
- CLMP (CXADR like cell adhesion molecule)
- NKAIN3 (sodium/potassium transporting ATPase interacting 3)
- MMAB (metabolism of cobalamin associated B)
- ADAMTS6 (ADAM metallopeptidase with thrombospondin type 1 motif 6)
- ITGB3 (integrin subunit beta 3)
- KPNB1 (karyopherin subunit beta 1)
- PHLDA1 (pleckstrin homology like domain family A member 1)
- VMP1 (vacuole membrane protein 1)
- VDAC1 (voltage dependent anion channel 1)
- ADM (adrenomedullin)
- WSB1 (WD repeat and SOCS box containing 1)
- EGR1 (early growth response 1)
- EDIL3 (EGF like and discoidin domains 3)
- HSPG2 (heparan sulfate proteoglycan 2)
- PDE3A (phosphodiesterase 3A)
- OSMR (oncostatin M receptor)
- FTH1 (ferritin heavy chain 1)
- GNB1 (G protein subunit beta 1)
- MAML2 (mastermind like transcriptional coactivator 2)
- PRR16 (proline rich 16)
- RPL37A (ribosomal protein L37a)
- RBPMS (RNA binding protein, mRNA processing factor)
- AKAP9 (A-kinase anchoring protein 9)
- LIMA1 (LIM domain and actin binding 1)
- ATP5F1B (ATP synthase F1 subunit beta)
- ATP1B3 (ATPase Na+/K+ transporting subunit beta 3)
- SEC22A (SEC22 homolog A, vesicle trafficking protein)
- VPS13B (vacuolar protein sorting 13 homolog B)
- ST3GAL1 (ST3 beta-galactoside alpha-2,3-sialyltransferase 1)
- SRSF11 (serine and arginine rich splicing factor 11)
- CAPZA1 (capping actin protein of muscle Z-line subunit alpha 1)
- FRMD4A (FERM domain containing 4A)
- MON2 (MON2 regulator of endosome-to-Golgi trafficking)
- LOXL2 (lysyl oxidase like 2)
- LAMA5 (laminin subunit alpha 5)
- NABP1 (nucleic acid binding protein 1)
- COL8A1 (collagen type VIII alpha 1 chain)
- S100A9 (S100 calcium binding protein A9)
- TNS3 (tensin 3)
- ATM (ATM serine/threonine kinase)
- SLC30A7 (solute carrier family 30 member 7)
- IFI6 (interferon alpha inducible protein 6)
- LRCH3 (leucine rich repeats and calponin homology domain containing 3)
- CALD1 (caldesmon 1)
- HEATR5A (HEAT repeat containing 5A)
- ITGB3BP (integrin subunit beta 3 binding protein)
- CST3 (cystatin C)
- MTHFD2L (methylenetetrahydrofolate dehydrogenase (NADP+ dependent) 2 like)
- HMGA1 (high mobility group AT-hook 1)
- AGO3 (argonaute RISC catalytic component 3)
- KMT2C (lysine methyltransferase 2C)
- N4BP2L2 (NEDD4 binding protein 2 like 2)
- LRRFIP1 (LRR binding FLII interacting protein 1)
- RAB2A (RAB2A, member RAS oncogene family)
- PFKFB4 (6-phosphofructo-2-kinase/fructose-2,6-biphosphatase 4)
- UQCRB (ubiquinol-cytochrome c reductase binding protein)
- SLC25A51 (solute carrier family 25 member 51)
- RASAL2 (RAS protein activator like 2)
- TSC22D2 (TSC22 domain family member 2)
- RPS6 (ribosomal protein S6)

Gene set: Brivudine_HS-578T
Brivudine perturbation in HS-578T cell line (Tahoe Therapeutics)
